# RIPK3 knockdown 96h MCF7

Organism: Homo sapiens
Source: Enrichr library L1000 Kinase and GPCR Perturbations
Set type: genes differentially expressed after knockdown, knockout, mutation or overexpression of the named gene
Resource: https://clue.io/

Up-regulated or higher (300):
AAK1, ABHD4, ACYP2, ADCY2, ADGRG3, AKAP10, AKT2, ANAPC2, ANKRD1, ANKRD55, ANKS1B, ANO3, ANTXR1, AP2A2, APOBEC3C, APOBR, ARL4D, ARPC5, ASCL3, ATP11A, ATP5PF, ATXN3, ATXN8OS, BAALC, BABAM1,
BCL7A, BCO1, BEGAIN, BEST1, BET1L, BHLHE41, BTNL8, C5AR2, CACNB2, CACNG2, CADM4, CAMK2B, CAMKV, CASP3, CBR1, CCDC71, CCNJL, CCNP, CCR3, CCT8L2, CD300A, CDKL3, CDO1, CETN3, CFLAR,
CHERP, CHMP5, CHRNB4, CLUL1, CMTR1, CNN1, CNOT4, CNTLN, COL19A1, COL8A2, COPE, CORO7, CRHR1, CRYBB3, CWC25, CYLC2, CYP2D6, CYSLTR2, CYTH2, DACH1, DCAF1, DDO, DESI1, DGLUCY, DHX34,
DHX38, DIAPH2-AS1, DKFZP434C153, DLGAP2, DRD2, DRD3, E2F2, EIF2AK2, EIF3M, ELL, ENPP4, ENTPD7, EPHA5, EPN3, ERP44, FAH, FAM106A, FAM120C, FAM90A1, FARS2, FCAR, FCGR1A, FERRY3, FGF21, FLCN,
FLJ11292, FOXN2, FRZB, FSCN3, GALNS, GFOD3P, GGA3, GH2, GJA5, GLP2R, GPR153, GPR22, GRAMD1C, GRIK5, GRM2, HAX1, HCG9, HEPH, HERC6, HMX1, HPCA, HR44, HSPA5, HTN1, HTR2C,
IER3IP1, IFNA16, IFT27, IFT54, IL17RC, ITGB1, ITIH1, KANK1, KATNB1, KCND3, KCNG2, KCNN1, KIF13A, KLHL35, KMT2D, KRT12, KRT19P2, KRTAP2-4, LCOR, LCT, LGI2, LHX3, LINC01558, LINC01587, LOC100272228,
LOC100288594, LOC284244, LOC441601, LOC729164, LOC730101, LOC92249, LPAR4, LSP1, MAB21L1, MAP1A, MAPK1IP1L, MAPK8, MAU2, MBTPS2, MCF2L, MGAT3, MGRN1, MMP8, MNAT1, MRPL35, MRPS16, MSC, MTMR10, MVK, MYL12A,
MYO7A, MYT1L, NACA2, NBEAL2, NDST3, NEU3, NOL7, NOX3, NPY2R, NPY4R, NR6A1, NSD3, OAS3, OPLAH, OR2C1, OR2J2, OR3A1, OR7C1, OXCT2, PAOX, PARP3, PCDHA10, PCDHA2, PCDHA9, PCDHB13,
PCSK1, PDCD6, PDCL, PDE7B, PDHX, PHEX, PIGR, PIK3R4, PLCB2, PLEKHG3, PMFBP1, PPBPP2, PPIP5K1, PPP6R3, PRICKLE3, PRMT5, PRPF31, PRSS22, PSG2, PSME3IP1, PTPN22, PTPRD, PTTG2, PUM1, QKI,
RAB21, RALYL, RANBP10, RARB, RDH16, RHD, RIGI, RIN3, RLBP1, RNASEL, RPAIN, RPL35, RSRC2, RUNX1, RYR2, SAA3P, SACK1E, SAYSD1, SCAND2P, SCGN, SERPINB13, SH2B3, SIRT3, SIRT7, SIX1,
SKAP2, SKI, SLC13A2, SLC24A2, SLC25A3, SLC9A3, SMIM2, SMU1, SNTG2, SORBS1, SPATA20, SPATA6L, SPINT3, SRSF5, SSR1, SSX3, SSX5, ST3GAL4, TACR2, TAS2R14, TAS2R3, TBC1D2B, TEFM, TEP1, TIPARP,
TLR3, TMEM161A, TMPRSS15, TNR, TOP3B, TRAV8-3, TRIP11, TRMT2B, TSGA10, TSPAN9, TTC22, TUBB7P, VAMP4, VPS50, WDR33, WFS1, WNT2B, WSCD2, WT1-AS, ZC3H15, ZFP36, ZMAT5, ZMYM1, ZNF221, ZNF287

Down-regulated or lower (300):
AASS, ABCC1, ABCC8, ABHD8, ABI2, ACTN1, ADAM19, ADAM3A, ADAMTSL2, ADCY8, ADGB, ADSL, ADSS2, AGO2, AGO3, AKR1A1, AKR1D1, ALDH3A1, ANGEL1, APC, APEH, APOM, ARAP3, ARFIP2, ARHGAP10,
ARIH2, ASF1B, ATF7IP, ATG2B, ATMIN, BACE1, BUB1, C11orf68, C1orf159, C2CD5, CAPN7, CARS1, CCDC87, CCN1, CDC16, CDCA8, CDR2L, CDT1, CDY1, CELA2A, CELA3A, CEP104, CEP97, CISH, CLCN1,
CLDN9, CLN5, CLSTN1, CNKSR1, COA7, COG2, COPS3, COX11, CTNNAL1, CTRB2, CYP2A13, DCAF17, DCAF7, DCTN6, DDX19A, DDX24, DENND4B, DET1, DIMT1, DNAAF1, DNAL4, DOCK10, DPF1, E2F1, EDEM3,
EEF1AKMT2, EI24, EIF4E, ELK3, ERBB3, ERCC6L, ESD, F11, FAM114A2, FAM13C, FANCA, FEN1, FGF6, FOXN3, GAN, GAPVD1, GATA2, GIPR, GLI3, GNAT3, GNL3LP1, GP2, GPR143, GPR161, GTF2E1,
GTSE1, HACD1, HACD3, HDGFL3, HEATR3, HMGCS1, HNRNPA3P1, HNRNPUL2, HOMER2, HSF2BP, HSPA4, IARS2, ICAM1, ICMT, ICOS, ILK, INPP5B, IPO9, IQGAP2, ITGB5, KCNQ4, KDELR3, KDM4A, KDM5B, KHDRBS1,
KIF21B, KIF22, KIF23, KMT2A, KRT3, KRT35, KRT8P12, KRTAP5-9, LAPTM4A, LARP4, LEMD3, LIMK1, LLPH, LMNB1, LMOD1, LOC100129250, LOC100130741, LRP8, LRRC14, LRRC75B, MADD, MAGEB1, MARS1, MAT2A, MBL1P,
MBOAT7, MCM4, MED16, MICU1, MMP1, MRPS22, MTRF1L, MTX2, MXD3, MYL3, MYNN, NAA38, NDUFS2, NME7, NOL9, NOP14, NOS3, NPEPPS, NRXN3, NSL1, OAT, OPRM1, PAQR4, PARD6A, PARG,
PDLIM5, PGAP1, PGAP4, PHC3, PHKA2, PHLDB1, PIGV, PKN2, PLK1, PLK3, PNLIP, POGZ, POLQ, POLR2D, POLR3E, POLR3K, POPDC2, PORCN, PPIH, PPM1F, PPP1R3D, PRM1, PRR7, PSPN, PUS7,
PVR, RAD51D, RAD54L, RALB, RDH8, RECQL4, REEP5, RELA, RER1, RFC5, RLF, RNASEH2B, RNF121, RNF141, RPGR, RPLP0, RPLP1, RPRD2, RPS29, RPS2P45, RPS3, RPS4X, RRBP1, RRP1B, RSL1D1,
RUVBL2, RWDD2B, SCT, SCTR, SETDB1, SLC22A4, SLC37A4, SLC45A2, SLC7A6, SMAD4, SMG5, SMPD2, SNRK, SNU13, SOAT1, SORBS3, SPACA1, SPAM1, SREBF2, STRA6, SUMO3, SUMO4, SUV39H1, TACO1, TADA2A,
TAS2R1, TCOF1, TDG, TEDC2, TFB1M, TIA1, TIMELESS, TIMM13, TMEM151B, TMEM50A, TNN, TP53, TP53TG5, TRAF6, TRAIP, TRAPPC3, TRMT112, TRMT9B, TXNRD3, UBE2C, UBE2G2, UBXN7, UGGT2, UNC119B, UNC13B,
UNC93A, UROD, USO1, USP24, USP53, USPL1, UTP3, VHL, WDHD1, WDR4, WRAP73, WWOX, YTHDF1, ZBTB11, ZFP36L1, ZMYM4, ZNF132, ZNF175, ZNF234, ZNF3, ZNF639, ZNF668, ZNF696, ZNF764, ZNHIT6
